# BRD-K10876822

Organism: Homo sapiens
Source: Harmonizome dataset LINCS L1000 CMAP Chemical Perturbation Consensus Signatures
Set type: small molecule perturbation
Association: gene-small molecule associations by differential expression of gene following small molecule perturbation
Measurement: gene expression by L1000 assay

Increased expression (257):
BLM SRRD EPCIP MYL1 TXN2 MGAT4A MAPK10 CTSW RPS28 CCNT1 GABRB1 DPF3 CSF1R DSCR4 ATP1B2 IL1RAP SOSTDC1 AHDC1 TYROBP SPRING1 MED9 ADORA3 WRAP53 ECE2 UQCR10
REEP2 CAMK2B SHROOM2 FAM120C ALK INPP5K GRIA4 SLC1A1 MT3 TREM2 IGSF1 USP18 NUDT7 SNTA1 HMGXB3 MVB12B PIN4 PARP8 FAM90A1 MAGEB2 HCRTR2 FCER1G FGD6 ISG15 MAP2K3
MYL4 ZCCHC2 ADAMTS12 CEBPA CRYGA HEXIM1 CCL5 EFR3A NTNG1 PRKCA POLR2L BCL7A C1orf21 RITA1 SHQ1 YTHDF1 MAPK1 NOX4 CHST10 HOXD13 IPPK NKRF APOC2 CSTF2 CPE
ACTG2 CNGA3 CCDC88A FABP7 LGALS3 TXLNG COL8A2 ACSBG1 CAMP VASH1 TNFRSF11A POU3F2 CACNG1 EFHD2 GALR3 TCP10L CPVL LMOD1 MRPL40 TAAR3P NOSIP PMFBP1 REG1A CNNM4 RPL23AP7
M6PR PRKRIP1 G6PC2 KIF20B SLC25A12 ADTRP OR1F1 FGF14 POLR1D SLC9A1 MTMR14 IFIT5 ATG16L1 TGFA SLC45A2 MRNIP SNRNP25 PRLR XYLT1 SMPD2 PPP2R5D POLE KCNJ16 SPATA6 ATOH1
TMED3 DNAH9 SYNCRIP ABCB7 PIERCE1 IFIT1 ERCC6L TEX15 XKR8 LONRF3 NXPH4 SSX2IP SPHK1 OAS1 C1orf54 CHMP1A UBAC1 BLVRB LINC02249 SMPDL3A EOLA2 RNASE3 TEX13B NR2E1 WAS
XPNPEP3 SCLY TTC38 FYB1 ACP6 RALGAPB ANGPT4 IFI6 BCO1 CRCP SULT4A1 NDUFA9 PRDM12 CYSLTR2 GID8 RGS19 ARSF TMEM51 MCAT HCRT TARP SMURF2 EOLA1 LYL1 UGT2A3
PTTG1 PPY PEBP1 LOC100130331 OR10J1 CA7 VPS33B GGT5 CNN1 HTR6 IPO13 PRKACG CENPA MAP3K13 KPNA1 G3BP2 ZNF335 MLF2 LDLRAD4 HIP1R CTSG SP140L TRAPPC4 TUBB4B SLCO1C1
SAFB2 EPS15L1 CROT AGO3 GNA12 JUP IFIH1 CRKL NR2F1 PADI2 KIF4A MTMR12 FLT3 EPHA4 KIRREL1 RNGTT DES SBNO1 SAP30L HIVEP3 MT4 PARD6B TSPAN9 AMOT GAL
AMD1 CCR4 FLAD1 STAB2 MX1 SELPLG NPAP1 PRAMEF10 XPO4 H4C1 TTI2 ORC3 MATCAP2 ENDOD1 ALDH2 ARHGEF4 SOD1 BBS4 KCNK12 GCAT AGRP CDC27 SGTA PITPNC1 AZGP1P1
PLEKHB2 SLC16A10 CNP CCDC71 CLCN4 SPACA1 CA5A

Decreased expression (215):
RBM6 CLASRP CTCF MEST C14orf93 RBM5 PGGHG VGLL3 IVNS1ABP GTF2H4 HNRNPH3 SRRM2 TCP11L1 DMC1 SEMA3C SLAMF7 NUCKS1 SETDB1 VCPKMT IRF4 FAM149B1 HNRNPDL AMIGO2 BAZ2B NUCB2
PLXNB1 GNPDA1 POU2AF1 FNBP4 LAX1 SRSF4 HMGCL VPS52 TSC22D1 RGL2 DAPP1 NEAT1 RMND5B AVEN OGFOD3 CALCA GP6 MUC1 GSDME IBTK BRD7 EPS8L2 CBX1 NCBP3 GANAB
PTGIR SPG11 COG4 PHF24 LMNB1 RAB2A CETN3 S100A2 PRPF31 CTC1 EMSY PEA15 SOX4 CLK2 ABCF1 EYA2 SEH1L NKTR SHMT2 IL2 BBIP1 PLEKHA6 EML2 RFX3 CLCC1
PSMD5 MECOM NOAZFP DSG3 NDST1 CYTIP TRO SERPINA10 LRP12 ADCY3 LIG3 GABPB1 MAL MMP19 TSR1 NAB1 FBXL5 PCK2 SIGMAR1 PHACTR4 LAPTM4B OTOF CYREN LUC7L PSMC3
DDAH2 TSPAN3 GDF10 PDS5A STAMBPL1 CYP2D7 PAFAH1B1 RAB28 PLEKHS1 SEC14L1 SNAI2 MYC PDYN FHL2 ZNF768 ECPAS ADH7 WDR6 SLC30A9 SUPT20H RUFY1 GPR161 RPL3 ADAMTSL4 F7
ABCA6 ARFIP1 PRND MGAT2 FUT1 SCAF8 ZNF146 RBM4 LRFN3 MUC16 P2RX4 TINF2 PODNL1 WSB1 P3H3 CBS PDXK WWC2 KAT5 MCL1 THOC1 AQP6 IL21 LUC7L2 UIMC1
PRKRA PHKB CPS1 GRAMD2B SELL CAMTA2 GTPBP2 C1orf56 PTPN2 AMOTL2 PRKD1 DNAJC17 SERPINE1 PIGO CCS SLC4A10 SENP3 PTH2R TIA1 SIRAL2 DENND4B INHBB TCF12 FMNL1 HNRNPA3
MAP4K5 SAGE1 CDK5RAP3 KPNB1 FKBP2 OARD1 CSTPP1 EFCAB14 ITGB8 CEP192 UPK1B PTGIS PLCB1 TJP2 OR1E1 CFB GTF3C5 ARID5B PADI3 PCNX1 RRBP1 HMGN4 FLOT1 ERBB3 IL4
TNFRSF14 TNFAIP1 EMC2 PDE1A RING1 TRIM22 APOBEC3F MTHFSD TMEM33 RAB27B TRIM44 TJP1 EMP1 CD200 KHDRBS1
